Organism: Homo sapiens
Source: Harmonizome dataset CMAP Signatures of Differentially Expressed Genes for Small Molecules
Set type: small molecule perturbation
Association: gene-small molecule associations by differential expression of gene following small molecule perturbation
Measurement: gene expression by microarray

Increased expression (100):
PLIN2 PITX1 NR2F1 CCRL2 JUN GLI3 TRIM66 NFX1 CHAC1 MARS1 EGR1 PRPH TMEM63A FAM114A2 CENPO CHST7 INSIG1 OPTN ZSCAN12 MXD4 ZFP36L2 PODNL1 KAZALD1 LAMB3 TAF1C
FBXO46 RNF123 ERCC1 RAP1GAP KDM4B PDE4C SPTBN1 PLEKHB1 C19orf73 GATA6 CD4 NUP62CL CCKAR ZNF419 FAM186A MBL2 CNR2 CASP9 DNAJB9 TMT1A PRRG2 FYN CXCL8 B9D1 ZNF862
DDIT4 STIM1 AFAP1 S100A11 MAFF RNF19B MTNAP1 DUSP4 ARHGAP45 BLVRA NEK9 RUSF1 SIX2 NUPR1 KMT2A DNAJB4 RFTN1 CYP27B1 WIPI1 TP53AIP1 SHARPIN PAPPA2 PARD6A PEX19 SPTAN1
TCP11L1 CDK3 FN1 ENPEP TSPAN9 AP4S1 NR3C1 DMTN LCP1 FER SLCO4C1 PIN4 CCNO TCTA LPIN1 ATF3 CFAP44 WDR25 SOX9 DMC1 MSMO1 NEAT1 GAS7 SMG1 HMGCS1

Decreased expression (98):
- VGF (VGF nerve growth factor inducible)
- RNF121 (ring finger protein 121)
- CAPN15 (calpain 15)
- MAP3K6 (mitogen-activated protein kinase kinase kinase 6)
- PACS1 (phosphofurin acidic cluster sorting protein 1)
- RIPK1 (receptor interacting serine/threonine kinase 1)
- PODXL2 (podocalyxin like 2)
- TTC4 (tetratricopeptide repeat domain 4)
- GTF2A1 (general transcription factor IIA subunit 1)
- FAM50B (family with sequence similarity 50 member B)
- DAGLA (diacylglycerol lipase alpha)
- CRY2 (cryptochrome circadian regulator 2)
- METTL16 (methyltransferase 16, RNA N6-adenosine)
- ASAP1-IT1 (ASAP1 intronic transcript 1)
- CEBPA (CCAAT enhancer binding protein alpha)
- UBTD1 (ubiquitin domain containing 1)
- P2RY6 (pyrimidinergic receptor P2Y6)
- GPR87 (G protein-coupled receptor 87)
- UGGT2 (UDP-glucose glycoprotein glucosyltransferase 2)
- PROCR (protein C receptor)
- GRTP1 (growth hormone regulated TBC protein 1)
- NPY5R (neuropeptide Y receptor Y5)
- ADAM15 (ADAM metallopeptidase domain 15)
- UNC119 (unc-119 lipid binding chaperone)
- CEP97 (centrosomal protein 97)
- TAF13 (TATA-box binding protein associated factor 13)
- FUZ (fuzzy planar cell polarity protein)
- MAFB (MAF bZIP transcription factor B)
- MTSS2 (MTSS I-BAR domain containing 2)
- KMT5A (lysine methyltransferase 5A)
- SYT17 (synaptotagmin 17)
- GLMN (glomulin)
- NES (nestin)
- DYNC2H1 (dynein cytoplasmic 2 heavy chain 1)
- RBL1 (RB transcriptional corepressor like 1)
- CCS (copper chaperone for superoxide dismutase)
- B4GALNT1 (beta-1,4-N-acetyl-galactosaminyltransferase 1)
- TMEM184C (transmembrane protein 184C)
- VASH2 (vasohibin 2)
- POLH (DNA polymerase eta)
- METTL25B (methyltransferase like 25B)
- TEDC2 (tubulin epsilon and delta complex 2)
- STARD5 (StAR related lipid transfer domain containing 5)
- PROS1 (protein S)
- UBXN6 (UBX domain protein 6)
- RSPH14 (radial spoke head 14 homolog)
- COCH (cochlin)
- HP1BP3 (heterochromatin protein 1 binding protein 3)
- ASH1L (ASH1 like histone lysine methyltransferase)
- TPRA1 (transmembrane protein adipocyte associated 1)
- FANCE (FA complementation group E)
- DUSP5 (dual specificity phosphatase 5)
- OTUD3 (OTU deubiquitinase 3)
- LRRC49 (leucine rich repeat containing 49)
- ZNF675 (zinc finger protein 675)
- RAPGEFL1 (Rap guanine nucleotide exchange factor like 1)
- RNF25 (ring finger protein 25)
- STIMATE (STIM activating enhancer)
- VWA1 (von Willebrand factor A domain containing 1)
- CTSK (cathepsin K)
- SPINK4 (serine peptidase inhibitor Kazal type 4)
- PIGZ (phosphatidylinositol glycan anchor biosynthesis class Z (Gwada blood group))
- DSCAM (DS cell adhesion molecule)
- MC1R (melanocortin 1 receptor)
- TUBGCP5 (tubulin gamma complex component 5)
- ZNF276 (zinc finger protein 276)
- SLC35H1 (solute carrier family 35 member H1)
- GATA4 (GATA binding protein 4)
- KPTN (kaptin, actin binding protein)
- TUBA3C (tubulin alpha 3c)
- RWDD3 (RWD domain containing 3)
- GIT1 (GIT ArfGAP 1)
- TUT1 (terminal uridylyl transferase 1, U6 snRNA-specific)
- DCAF10 (DDB1 and CUL4 associated factor 10)
- MOGS (mannosyl-oligosaccharide glucosidase)
- RNF126P1 (ring finger protein 126 pseudogene 1)
- MACO1 (macoilin 1)
- MOCS3 (molybdenum cofactor synthesis 3)
- MUL1 (mitochondrial E3 ubiquitin protein ligase 1)
- FANCC (FA complementation group C)
- PER3 (period circadian regulator 3)
- ZNF324 (zinc finger protein 324)
- BMP4 (bone morphogenetic protein 4)
- SPSB1 (splA/ryanodine receptor domain and SOCS box containing 1)
- RAB4B (RAB4B, member RAS oncogene family)
- ZNF778 (zinc finger protein 778)
- PCBP4 (poly(rC) binding protein 4)
- EIF4ENIF1 (eukaryotic translation initiation factor 4E nuclear import factor 1)
- MMP15 (matrix metallopeptidase 15)
- ZSCAN31 (zinc finger and SCAN domain containing 31)
- PTDSS2 (phosphatidylserine synthase 2)
- SREK1IP1 (SREK1 interacting protein 1)
- TRPV1 (transient receptor potential cation channel subfamily V member 1)
- MAP9 (microtubule associated protein 9)
- PIK3R2 (phosphoinositide-3-kinase regulatory subunit 2)
- CDKN2AIP (CDKN2A interacting protein)
- ARID3A (AT-rich interaction domain 3A)
- GNA13 (G protein subunit alpha 13)

Gene set: troglitazone-6949
